Set: CPD001 MCF7 24H-etoposide-10.0
Species: Homo sapiens
Database: Enrichr library LINCS L1000 Chem Pert
Set type: genes differentially expressed after treatment with a drug or compound
Resource: https://clue.io/

Up-regulated or higher (49):
- DR1 (down-regulator of transcription 1)
- FERMT2 (FERM domain containing kindlin 2)
- MT1G (metallothionein 1G)
- TAX1BP1 (Tax1 binding protein 1)
- ITPR1 (inositol 1,4,5-trisphosphate receptor type 1)
- CALU (calumenin)
- IFT122 (intraflagellar transport 122)
- CROCCP3 (CROCC pseudogene 3)
- IGKC (immunoglobulin kappa constant)
- MEIS3P1 (Meis homeobox 3 pseudogene 1)
- CYP2E1 (cytochrome P450 family 2 subfamily E member 1)
- MAP2K2 (mitogen-activated protein kinase kinase 2)
- MPZL1 (myelin protein zero like 1)
- ZNF83 (zinc finger protein 83)
- OGFRL1 (opioid growth factor receptor like 1)
- NBR1 (NBR1 autophagy cargo receptor)
- NCR3 (natural cytotoxicity triggering receptor 3)
- HTR3A (5-hydroxytryptamine receptor 3A)
- ATXN2L (ataxin 2 like)
- ATN1 (atrophin 1)
- TDRD3 (tudor domain containing 3)
- ABCA6 (ATP binding cassette subfamily A member 6)
- TSKU (tsukushi, small leucine rich proteoglycan)
- ULK2 (unc-51 like autophagy activating kinase 2)
- TBX10 (T-box transcription factor 10)
- IL16 (interleukin 16)
- ATRAID (all-trans retinoic acid induced differentiation factor)
- KDM4A (lysine demethylase 4A)
- ARHGEF10 (Rho guanine nucleotide exchange factor 10)
- CPD (carboxypeptidase D)
- HIC2 (HIC ZBTB transcriptional repressor 2)
- L1CAM (L1 cell adhesion molecule)
- MTMR1 (myotubularin related protein 1)
- CLN8 (CLN8 transmembrane ER and ERGIC protein)
- COMMD8 (COMM domain containing 8)
- DNM1L (dynamin 1L)
- MTMR7 (myotubularin related protein 7)
- NPAS2 (neuronal PAS domain protein 2)
- RTN3 (reticulon 3)
- TBC1D1 (TBC1 domain family member 1)
- CTNNAL1 (catenin alpha like 1)
- ETV2 (ETS variant transcription factor 2)
- IL22RA1 (interleukin 22 receptor subunit alpha 1)
- GRK6 (G protein-coupled receptor kinase 6)
- PPP6R1 (protein phosphatase 6 regulatory subunit 1)
- TAPBPL (TAP binding protein like)
- ALDH1L1 (aldehyde dehydrogenase 1 family member L1)
- ABCA5 (ATP binding cassette subfamily A member 5)
- NOX4 (NADPH oxidase 4)

Down-regulated or lower (92):
- NGRN (neugrin, neurite outgrowth associated)
- HROB (homologous recombination factor with OB-fold)
- DAXX (death domain associated protein)
- ARMC8 (armadillo repeat containing 8)
- BTC (betacellulin)
- TIMM17B (translocase of inner mitochondrial membrane 17B)
- ANXA5 (annexin A5)
- ZC2HC1C (zinc finger C2HC-type containing 1C)
- LSR (lipolysis stimulated lipoprotein receptor)
- CCHCR1 (coiled-coil alpha-helical rod protein 1)
- DSP (desmoplakin)
- APAF1 (apoptotic peptidase activating factor 1)
- DEGS1 (delta 4-desaturase, sphingolipid 1)
- ELMO1 (engulfment and cell motility 1)
- PIP4K2B (phosphatidylinositol-5-phosphate 4-kinase type 2 beta)
- GPX7 (glutathione peroxidase 7)
- ADSS2 (adenylosuccinate synthase 2)
- CD86 (CD86 molecule)
- CDK2 (cyclin dependent kinase 2)
- ATP5MJ (ATP synthase membrane subunit j)
- CD47 (CD47 molecule)
- RPN1 (ribophorin I)
- ACOT13 (acyl-CoA thioesterase 13)
- WIPF2 (WAS/WASL interacting protein family member 2)
- CTNND1 (catenin delta 1)
- CHD3 (chromodomain helicase DNA binding protein 3)
- ARL1 (ARF like GTPase 1)
- BTN3A1 (butyrophilin subfamily 3 member A1)
- SNCA (synuclein alpha)
- ANXA2 (annexin A2)
- PGRMC1 (progesterone receptor membrane component 1)
- CCNC (cyclin C)
- COASY (Coenzyme A synthase)
- HGFAC (HGF activator)
- ATP6V1D (ATPase H+ transporting V1 subunit D)
- ABHD2 (abhydrolase domain containing 2, acylglycerol lipase)
- NALF2 (NALCN channel auxiliary factor 2)
- CDKL5 (cyclin dependent kinase like 5)
- RALA (RAS like proto-oncogene A)
- ACTB (actin beta)
- GUCY1A2 (guanylate cyclase 1 soluble subunit alpha 2)
- CASP3 (caspase 3)
- CENPA (centromere protein A)
- ALAD (aminolevulinate dehydratase)
- BAD (BCL2 associated agonist of cell death)
- CNTLN (centlein)
- ADRB2 (adrenoceptor beta 2)
- CALML4 (calmodulin like 4)
- SATB1 (SATB homeobox 1)
- DNAJC9 (DnaJ heat shock protein family (Hsp40) member C9)
- HMGCR (3-hydroxy-3-methylglutaryl-CoA reductase)
- PSME2 (proteasome activator subunit 2)
- FGFR2 (fibroblast growth factor receptor 2)
- H2BC5 (H2B clustered histone 5)
- LINC01558 (long intergenic non-protein coding RNA 1558)
- AP1M2 (adaptor related protein complex 1 subunit mu 2)
- EIF3M (eukaryotic translation initiation factor 3 subunit M)
- STAT5B (signal transducer and activator of transcription 5B)
- ANKRD36BP2 (ankyrin repeat domain 36B pseudogene 2)
- GNAS (GNAS complex locus)
- BAHD1 (bromo adjacent homology domain containing 1)
- FRAT2 (FRAT regulator of Wnt signaling pathway 2)
- HLTF (helicase like transcription factor)
- CD55 (CD55 molecule (Cromer blood group))
- CD7 (CD7 molecule)
- ARF1 (ARF GTPase 1)
- OXCT1 (3-oxoacid CoA-transferase 1)
- DPYD (dihydropyrimidine dehydrogenase)
- DCP1A (decapping mRNA 1A)
- TFDP1 (transcription factor Dp-1)
- DNAJC4 (DnaJ heat shock protein family (Hsp40) member C4)
- HMG20B (high mobility group 20B)
- HLF (HLF transcription factor, PAR bZIP family member)
- GPATCH3 (G-patch domain containing 3)
- CD59 (CD59 molecule (CD59 blood group))
- GFI1B (growth factor independent 1B transcriptional repressor)
- RBM15B (RNA binding motif protein 15B)
- GNPDA1 (glucosamine-6-phosphate deaminase 1)
- HNRNPH2 (heterogeneous nuclear ribonucleoprotein H2)
- C2CD2 (C2 calcium dependent domain containing 2)
- ELK4 (ETS transcription factor ELK4)
- CES3 (carboxylesterase 3)
- ABCD1 (ATP binding cassette subfamily D member 1)
- ASB1 (ankyrin repeat and SOCS box containing 1)
- CROCC (ciliary rootlet coiled-coil, rootletin)
- CRLF2 (cytokine receptor like factor 2)
- DUSP3 (dual specificity phosphatase 3)
- CD84 (CD84 molecule)
- ADAM5 (ADAM metallopeptidase domain 5 (pseudogene))
- MNAT1 (MNAT1 component of CDK activating kinase)
- HCG4 (HLA complex group 4)
- ADCY1 (adenylate cyclase 1)
